# CPC005 MCF7 24H-l-741,742 hydrochloride-10.0

Organism: Homo sapiens
Source: Enrichr library LINCS L1000 Chem Pert
Set type: genes differentially expressed after treatment with a drug or compound
Resource: https://clue.io/

Up-regulated or higher (11):
PGAM1, ITCH, PRKX, CCND2, RPA2, FOXM1, PATJ, JMJD7, RANBP9, TXNRD1, IL12A

Down-regulated or lower (11):
EIF4B, CACNB1, DPT, HCG4B, ABCF3, DNTTIP2, DPY19L2P2, BMP7, ADSL, AQP1, CDHR1
